Gene set: Beta-Naphthoflavone
Species: Homo sapiens
Database: Enrichr library LINCS L1000 Chem Pert Consensus Sigs
Set type: genes differentially expressed after treatment with a drug or compound
Resource: https://maayanlab.cloud/sigcom-lincs/#/Download

Up-regulated or higher (246):
SLN, MDK, CRCT1, AKR1C1, KRT10, PTX3, GPX3, ALDH1A1, GDF15, ASCL1, GSTA4, AGTR1, ABLIM1, PTP4A3, ME1, PROCR, PSD3, NAMPT, SLC7A7, SORD, GALNT10, TIPARP, DUSP7, ADGRF5, SERPINB9,
TXNRD1, SLURP1, LAMP5, HSPB8, DPP4, ABHD4, VWF, RAB5IF, EPHX1, TGFBI, NOLC1, LOXL2, GIMAP6, TREM1, PGD, E2F2, PTGIS, GPC3, RGS5, PIK3C2B, TM4SF1, TALDO1, MRPS30, PHLDA1, RCAN2,
UGDH, SERPINE1, CYCS, NPY1R, NRCAM, TFF3, TUBB2A, KRT2, GCLM, MTCL1, MRPS2, TSKU, TRIM16, PLLP, SYT1, TSPAN8, SLC7A11, OGN, UCHL3, CDH5, ALDH3A2, PAK1IP1, SFN, S100A9, BAG2,
PPIB, MAPK13, LPAR1, ODC1, RET, AQP3, XPA, TFF1, GCH1, ACSL1, CIAPIN1, NAT1, TTN, GEM, GSTT1, S100A7, FMO1, LAMC1, S1PR1, LAMB1, NINJ2, RFK, AKR1C3, FABP4, ANO1,
HOPX, MLPH, ABCC2, CX3CR1, MALL, F2RL1, SDC1, UBE2S, NAV3, ERLIN2, HPSE, BIN1, IGHMBP2, CLGN, ADO, TPPP3, GREB1, ASPN, TDP2, PSMD4, GPR20, BHMT2, PIR, ASPH, LRRC17,
PDLIM5, PDGFRL, CEACAM5, CSRP3, ABCC4, SEH1L, G6PD, PCM1, TMEM165, STK39, AGT, SNCAIP, SQSTM1, DACT1, GNG11, FASTKD5, CDH11, MYBPC1, KLF2, FAH, CKM, IMPA2, SPRR2B, MFAP4, EPS8,
COL14A1, FOXO1, ADRA2A, SERPINI1, AOC1, UCHL1, PAPSS2, CD36, AGR2, UPP1, NQO2, RPN1, TFPI, MSLN, LY86, COLEC12, TNNT1, GPX2, NTRK2, MYC, LRP8, PLS3, DNMT3A, RNASE1, CEBPB,
PPIF, TXN, PPARG, ECM2, PCSK5, GLRX, HMOX1, SLIRP, GSR, SPON2, TIMM9, RGS4, CST1, ALDH1A2, AKAP12, DIO1, ABCC3, TKT, NID2, CORIN, S100P, ALDH3A1, PTK2, PNMA1, SPINK1,
KCNE4, PIGB, SMYD3, SPRR3, CLIC3, CDC25B, FLG, PLXNA2, AKR1C2, TGM3, RAP1GAP, MTUS1, ADM, DKK1, GUCY1A1, MFAP2, EEF1A2, ID1, CES1, IER3, PRDX4, CXCL14, ELOC, IGFBP6, VCAN,
ATG3, KLHL41, ENOPH1, HSDL2, IFRD2, NQO1, CTSL, VCP, HPGD, COL4A3, SNX11, PI3, AKR1B10, DCN, SPP1, NDUFAF4, ABCB6, CEACAM6, ANK2, LGALS3BP, MYOF

Down-regulated or lower (247):
ABI1, ACTN1, ACTN4, ADAM10, ADAMDEC1, ADAMTS1, ADGRA3, ADGRG6, AKAP9, ALDH1A3, ALDH7A1, APOBEC3B, AQP8, ARMCX2, ARMCX3, ARMCX6, ATF7IP, ATP2B4, ATP8B4, ATP9A, BEX3, BEX4, BHLHE41, BLNK, C5,
CA2, CA4, CADM1, CAMK2N1, CAPG, CBS, CCNG2, CD177, CD3D, CD82, CD9, CDH3, CDK5RAP3, CEACAM1, CEP70, CFB, CHGB, CHPT1, CITED2, CKB, CLDN8, CLMN, COBL, CREB3L2, CRYAB,
CRYBG1, CTSG, CTSS, CTSZ, CX3CL1, CXADR, CXCL13, CYBB, DDB2, DEFB1, DIXDC1, DKK3, DNAJB2, DNAJC6, DRAM1, DRC9, DUSP10, DYNC2H1, EFNA1, EHF, EIF2AK3, ELF5, ENO2, ERBB3, ETHE1,
FABP7, FAR2, FEZ1, FOLR3, FOSB, FOXC1, FRYL, GABRP, GALNT3, GDPD5, GLOD4, GNAS, GNPTAB, GOLGA8A, GPM6A, GPM6B, HBD, HOXA5, HOXC10, HOXC6, IFITM1, IFITM2, IFITM3, IL17RA, IL2RG,
INHBA, INSIG2, INSR, IRS2, IVNS1ABP, JCHAIN, KAZN, KIF14, KIF1B, KIF2C, KLF6, KLF9, KLHDC2, KLHL24, KMO, KRT14, KRT17, KRT19, KRT7, L1CAM, LAP3, LGALS1, LIMK2, LITAF, LMO4,
LTF, LUM, MAP7, MARF1, MGP, MICAL3, MLF1, MLLT10, MMP7, MMP8, MMP9, MPHOSPH8, MS4A12, MSL1, MST1, MT1E, MT1F, MT1G, MT1H, MT1HL1, MT2A, MTF2, MXI1, MXRA7, MYB,
NDRG2, NFATC3, NFIB, NFIL3, NME4, NR3C1, NR4A2, NTM, OBSL1, OGA, OGT, OLFM4, PADI2, PAN2, PAPSS1, PCK1, PDCD4, PDP1, PDXK, PER1, PGGHG, PIEZO1, PIK3CB, PIK3R1, PIP,
PLK2, PNMA8A, POSTN, PRG2, PRKCB, PROM1, PRSS21, PSMD10, PXDN, PYCARD, RAB38, RALGDS, RAP1GAP2, RARRES1, RCAN1, RGS10, RIPK4, RNF130, ROPN1B, RPS27L, RUBCNL, SCAMP1, SELENBP1, SEMA3C, SERPINA3,
SERPINA5, SERPING1, SESN1, SH3BGRL, SINHCAF, SLC26A2, SLC37A4, SLC38A2, SLC4A1, SLC5A6, SNCA, SORL1, SORT1, SOSTDC1, SOX10, SOX9, SRSF1, ST6GALNAC5, SUMO1, SVIL, TAGLN, TBC1D1, TBC1D9, TF, TGM2,
TNC, TNFSF10, TPM1, TPM2, TRPS1, TTC3, TUBA1A, UBR5, UBXN7, UGT2B28, VAV3, VIM, VTCN1, VWA5A, YWHAH, ZDHHC4, ZG16, ZKSCAN1, ZMYM2, ZMYND8, ZNF331, ZNF91
